Gene set: Belzutifan_Hs 766T
Species: Homo sapiens
Database: Harmonizome dataset Tahoe Therapeutics Tahoe 100M Perturbation Atlas
Description: Belzutifan perturbation in Hs 766T cell line (Tahoe Therapeutics)
Set type: drug perturbation
Association: gene-drug perturbation associations by differential expression of gene following drug perturbation
Measurement: gene expression by RNA-seq

Increased expression (100):
- B2M (beta-2-microglobulin)
- GAPDH (glyceraldehyde-3-phosphate dehydrogenase)
- PODXL (podocalyxin like)
- MACF1 (microtubule actin crosslinking factor 1)
- MBNL1 (muscleblind like splicing regulator 1)
- RPL12 (ribosomal protein L12)
- MYOF (myoferlin)
- ENO1 (enolase 1)
- HLA-B (major histocompatibility complex, class I, B)
- ZC3HAV1 (zinc finger CCCH-type containing, antiviral 1)
- IFI6 (interferon alpha inducible protein 6)
- IFITM3 (interferon induced transmembrane protein 3)
- ITGA2 (integrin subunit alpha 2)
- ATP1B1 (ATPase Na+/K+ transporting subunit beta 1)
- CD44 (CD44 molecule (IN blood group))
- RPS12 (ribosomal protein S12)
- RPS19 (ribosomal protein S19)
- OSMR (oncostatin M receptor)
- ZNFX1 (zinc finger NFX1-type containing 1)
- RPL26 (ribosomal protein L26)
- DST (dystonin)
- PARP14 (poly(ADP-ribose) polymerase family member 14)
- RASAL2 (RAS protein activator like 2)
- IGF2 (insulin like growth factor 2)
- RPS6 (ribosomal protein S6)
- DCBLD2 (discoidin, CUB and LCCL domain containing 2)
- RPL37A (ribosomal protein L37a)
- NRIP1 (nuclear receptor interacting protein 1)
- CLU (clusterin)
- IFIT3 (interferon induced protein with tetratricopeptide repeats 3)
- ANXA2 (annexin A2)
- HSP90AB1 (heat shock protein 90 alpha family class B member 1)
- AOPEP (aminopeptidase O (putative))
- LDHA (lactate dehydrogenase A)
- RPLP2 (ribosomal protein lateral stalk subunit P2)
- RAI14 (retinoic acid induced 14)
- RACK1 (receptor for activated C kinase 1)
- STAT1 (signal transducer and activator of transcription 1)
- RPL13A (ribosomal protein L13a)
- PKM (pyruvate kinase M1/2)
- TPT1 (tumor protein, translationally-controlled 1)
- CSTB (cystatin B)
- RPS2 (ribosomal protein S2)
- ASPH (aspartate beta-hydroxylase)
- ABL2 (ABL proto-oncogene 2, non-receptor tyrosine kinase)
- ANGPTL4 (angiopoietin like 4)
- AHNAK (AHNAK nucleoprotein)
- ARHGAP29 (Rho GTPase activating protein 29)
- EEF2 (eukaryotic translation elongation factor 2)
- HSP90AA1 (heat shock protein 90 alpha family class A member 1)
- RPL36 (ribosomal protein L36)
- RPS3 (ribosomal protein S3)
- RPL30 (ribosomal protein L30)
- CAPN2 (calpain 2)
- ERC2 (ELKS/RAB6-interacting/CAST family member 2)
- PRELID2 (PRELI domain containing 2)
- FNDC3B (fibronectin type III domain containing 3B)
- SDCCAG8 (SHH signaling and ciliogenesis regulator SDCCAG8)
- RPS27 (ribosomal protein S27)
- RPS17 (ribosomal protein S17)
- DOCK4 (dedicator of cytokinesis 4)
- PMP22 (peripheral myelin protein 22)
- BCAR3 (BCAR3 adaptor protein, NSP family member)
- MT2A (metallothionein 2A)
- CELF1 (CUGBP Elav-like family member 1)
- ITGBL1 (integrin subunit beta like 1)
- IFI44L (interferon induced protein 44 like)
- ADAR (adenosine deaminase RNA specific)
- RPL35 (ribosomal protein L35)
- ATP2B1 (ATPase plasma membrane Ca2+ transporting 1)
- APLP2 (amyloid beta precursor like protein 2)
- IFI44 (interferon induced protein 44)
- RPL4 (ribosomal protein L4)
- SRRM2 (serine/arginine repetitive matrix 2)
- RPLP0 (ribosomal protein lateral stalk subunit P0)
- CAVIN1 (caveolae associated protein 1)
- IMMP2L (inner mitochondrial membrane peptidase subunit 2)
- IFIT2 (interferon induced protein with tetratricopeptide repeats 2)
- RPS15 (ribosomal protein S15)
- HLA-A (major histocompatibility complex, class I, A)
- S100A10 (S100 calcium binding protein A10)
- NR3C1 (nuclear receptor subfamily 3 group C member 1)
- NRG1 (neuregulin 1)
- MAP4K4 (mitogen-activated protein kinase kinase kinase kinase 4)
- SEMA3C (semaphorin 3C)
- SMAD3 (SMAD family member 3)
- CRIM1 (cysteine rich transmembrane BMP regulator 1)
- CAMK2D (calcium/calmodulin dependent protein kinase II delta)
- SULF2 (sulfatase 2)
- RPS8 (ribosomal protein S8)
- NPM1 (nucleophosmin 1)
- RPL32 (ribosomal protein L32)
- RPL11 (ribosomal protein L11)
- PGK1 (phosphoglycerate kinase 1)
- NFAT5 (nuclear factor of activated T cells 5)
- MTPN (myotrophin)
- CSNK1A1 (casein kinase 1 alpha 1)
- ACER3 (alkaline ceramidase 3)
- ARL6IP1 (ARL6 interacting reticulophagy regulator 1)
- EFCAB14 (EF-hand calcium binding domain 14)

Decreased expression (100):
FLNB, CD55, TIMP3, NDRG1, MTSS1, PTMA, INTS6, LMO7, FTH1, TRIO, FOXO1, PHLDB2, MEF2A, EMP1, POTEF, SPAG9, WDFY2, EIF2S2, EZR, ERO1A, LRRFIP1, PALLD, SULF1, OGA, ARF4,
SLC35F3, N4BP2L2, KRT17, EFHD2, SRPK2, HMGA1, MKI67, IARS1, TPM4, EIF4A2, ARHGEF10, HM13, COG6, PDS5B, DHRS3, PIK3C2A, ARIH1, NECTIN1, ADAMTS16, SPDYA, MBOAT2, FOXO3, HSPG2, STC1, EGR1,
DIAPH3, GRB10, PDXDC1, ANKRD33B, TPTEP2-CSNK1E, ZMYND8, UTRN, TPX2, SPIRE1, S100A9, CNRIP1, FUT8, ANLN, TRPC4AP, CYB5R3, AKAP9, RPS6KA5, RABGEF1, MT1E, KRT14, ZMYM2, MECOM, ATP2B4, CELSR1, SPINK5,
KDM5B, KIAA1671, CLMB, RASA3, RHEB, HSP90B1, DKK1, ATOSA, TNS3, SKAP2, CYP51A1, MYO9B, KCTD9, GOLPH3L, PPDPF, KIF16B, KLHL24, CDK2AP2, TMBIM1, FBXO11, ESYT2, HLA-E, GFPT1, ARHGAP12, MN1
